Gene list: 2378-Tetrachlorodibenzo-P-Dioxin-0.02 mg/kg in CMC-Rat-Liver-5d
Species: Rattus norvegicus
Database: Enrichr library DrugMatrix
Set type: genes differentially expressed in rat or human cells and tissues after a compound
Resource: https://ntp.niehs.nih.gov/drugmatrix/

Up-regulated or higher (292):
Timcc, Cebpa, Timm10, Txnip, Grpel1, Gucy1b2, Cdc42, Rhoa, Plaat3, S100a16, Sult1e1, Slco2b1, Dusp2, Fmo1, Acox2, Hmgcs1, Klf9, Aasdhppt, Otc, C1s, Cbs, Fahd1, Canx, Msmo1, G6pc1,
Khk, Rab38, Hprt1, Gjb1, Rnaset2, Skic8, Cd1d1, RT1-Da, Kcna2, Tspan12, Eif5, Tcp1, Arf4, Vdac2, Emc3, Cp, Selenow, Srsf5, C3, Prdx2, Atp5pb, Sfr1, Nfe2l2, Nr1h4, Enpp2,
Sdc2, Hsd3b7, Pgap6, Phpt1, Mtpn, Dusp7, Naxd, Selenop, Snrnp27, Bckdhb, Slc10a1, Idi1, Dapk1, Klkb1, Ergic1, Sub1, Upb1, Akr1c14, Rps10, Krcc1, Cxcl12, Atp5po, Pdcd6, C9, Pabir1,
Mrpl28, Rnf19a, Ndufb8, Sdcbp, Rnf5, Ddx6, Maf, Gemin6, Psma2, Uxt, Tmem256, Mrpl53, Hdip1, Ccl6, Ugt2b15, Snrpel1, Id3, Selenof, Comt, Cox7b, Acsl5, Mrps35, Txn1, Lamp2, Commd5,
Adi1, Rnls, Gtf2h5, Rps3a, Sec11a, Dpys, Atp5f1a, Kynu, Bet1, RGD1565157, Plac8, Rpl32, Apoa2, Nptxr, Stmp1, Cxxc5, Churc1, Rpl6, Srd5a1, Cbr4, Ptgr1, Calm2, C4bpa, Cnn3, Capn15,
Jade1, Ubqln1, Serpini2, Pfdn5, Rpp14, Pbld1, Fah, Apoa1, Rpl12, Bri3, Nsdhl, Pld2, Echs1, Ugp2, Dram2, Hp, Mgst1, Cyp2a2, Rdh11, Ebp, Orm1, Hsbp1, Csad, Nr1d2, Mgat3,
Hsd17b2, Arf5, Hrg, Fads2, Psma5, Mtarc2, Id2, Prdx1, Ndufa5, Cavin3, Rps17, Mrpl41, Cpq, Fmo5, Eif2s1, Ran, Mrpl9, Hmga2, Ube2b, Atp6v1c1, Atp5mc3, Baat, Fmc1, Hoga1, Cyp51,
Gk, Oaf, Rarres2, Cyp1a2, Gnpnat1, Mrps25, Tacr1, Perp, Ciao2a, Nae1, Inhbe, Ces1c, Psma6, Zfand6, Atp5mc2, Gclm, Itih4, Mrpl32, Scn4a, Eci3, C4bpb, Rab5if, Pnp, Tnfrsf9, Pyroxd2,
Gsta2, Ndufb5, Thada, Casp4, C18h18orf32, Vps29, Ephx1, Osgin1, Prdx4, Asgr1, Fndc3a, Havcr1, Gdi2, Ca3, Pecr, Lcat, Slc38a3, Sdhd, Ddc, Cdo1, Tbce, Crem, Eif2s2, Gsta3, Rps8,
Hnrnpf, Tyrobp, Sc5d, Rcl1, Aldh3a2, LOC685548, Mtch2, Ddx11, Cyp8b1, Cnih4, Stmn1, Pgrmc1, Snw1, Slc25a30, RGD1561181, Polr2g, Glyatl2, Pemt, Plpp3, Mrpl43, Akr7a3, Pfdn1, Pon1, Babam2, Fabp7,
Mpc1, Cyp2c6, Cpt1a, Amacr, Npm1, Washc3, Slc7a9, Fads1, Slc19a2, Rbp1, SULT1C1, Rpsa, Sult2a1, Lactb2, Map2k5, Rps20, Son, Hibadh, Kmo, Timm23, RGD1309362, Vps51, Atp5f1c, Eef1b2, Fth1,
Cyp3a9, Dpyd, Scp2, St3gal6, Clcn1, Pdcd6ip, Cdc50a, Serpina10, Dhtkd1, C1galt1c1, Zfp36l2, Tram1, Ndufb11, Adtrp, Rpl10a, Pxmp2, Sert1

Down-regulated or lower (308):
Abcb11, Abcc6, Acaa2, Acadl, Acadm, Acads, Acadvl, Acly, Acox1, Acp2, Acsl1, Acsl3, Acsl4, Acta2, Acy1, Adh1c, Adipor2, Adora3, Agpat2, Ahcy, Akr1a1, Akr1d1, Alad, Alb, Aox1,
Apoa5, Apoc1, Apoe, As3mt, Asgr2, Tat, Atp1b1, Atp2b1, Atp5f1d, Atp5mc1, Atp6ap2, Avpr1a, Azgp1, Bkgd, Bnip3l, Bsg, C13h1orf115, C1qa, C1qb, C1qbp, C1qc, Carhsp1, Cd14, Cd302, Cdh17,
Cdkn1a, Cdv3l1, CES5, Chchd3, Chka, Cideb, Cisd1, Cisd3, Cldn3, Clpx, Clu, Cmbl, Cmtr1, Cope, Cops9, Cox5a, Cpb2, Cpn1, Cpt2, Creg1, Creld2, Crot, Csrp1, Cuta, Cyb5a,
Cycs, Cyp2c11, Cyp2c22, Cyp2e1, Cyp2f4, Cyp3a18, Cyp3a23-3a1, Cyp4f6, Cyp7a1, Dcxr, Ddx1, Decr1, Depp1, Dgat2, Diaph1, Dmgdh, Dnajc3, Uox, Eef2, Ehd1, Ehhadh, Eif4g2, Enc1, Esd, Etf1,
Ethe1, Exosc5, Fabp1, Fam111a, Fasn, Fbp1, Fbxo9, Fbxw5, Fcgrt, Fetub, Fgb, Fh, Ftcd, G3bp2, Gamt, Gars1, Gc, Gck, Gclc, Gda, Glod5, Glul, Gnmt, Gpat4, Grhpr,
Gstt3, Guk1, Hadhb, Hao2, Herpud1, Hikeshi, Hmgn1, Hspa5, Hspa8, Ibsp, Icam1, Ifrd1, Il6r, Insig2, Irak1, Itih3, Itpa, Kdelr2, Lamp1, Lamtor2, Ldha, Ldhal1, Lgalsl, Lipc, LOC120101643,
LOC120102456, Lrpprc, Lyplal1, Macrod1, Mal2, Mat1a, Mbl1, Mcrip2, Mfsd2a, Mgat4b, Mif, Mogs, Mpst, Mrps33, Msrb1, Mtarc1, Naa60, Ndufa3, Ndufb7, Nherf1, Ninj1, Nit1, Nlgn2, Nme2, Nnt,
Nomo1, Nop9, Notch2, Nr1h3, Nr1i2, Nrbp2, Nrep, Nsun2, Nudt4, Oas1k, Ola1, P4hb, Pacc1, Pah, Papss2, Parp16, Pcbp1, Pck1, Pdia3, Pdia4, Pdia5, Pfkfb1, Pgam1, Pgk1, Phb2,
Phlda3, Pigr, Plbd2, Pmvk, Pnrc1, Polg2, Popdc2, Ppa1, Ppp1r3c, Ppp2ca, Prkd3, Prodh1, Prodh2, Prph, Psmb3, Psmc1, Psmc2, Psmc4, Psmd2, Psmd3, Pts, Pttg1ip, Pxmp4, Rab11a, Rack1,
Rbis, Rdh16, Retsat, RGD1564906, Rnase4, Rpl10, Rpl23, Rpl39, Rps11, Sar1b, Scarb1, Sdhb, Sec63, Selenbp1, Serf2, Serp1, Serpina11, Serpina3c, Serpina3m, Serpina3n, Serpind1, Serping1, Shmt2, Sigmar1, Slc16a1,
Slc22a1, Slc22a18, Slc22a7, Slc25a25, Slc25a3, Slc27a2, Slc34a2, Slc38a2, Slpi, Smad5, Smpd1, Sod1, Sod2, Sparc, Spp2, Stac3, Stap2, Stard10, Stat2, Stbd1, Sts, Sult1a1, Sumo3, Swi5, Tagln2,
Tars1, Tent2, Tfrc, Tgm2, Tgoln2, Timm13, Tm4sf4, Tmed9, Tmem14c, Tmem150a, Tmem176a, Tmem205, Tmem223, Tmem97, Tob2, Tpt1, Tsc22d1, Tsc22d3, Tsku, Tst, Ttc13, Tubb4b, Ube2g2, Ubl3, Uqcrc2,
Urah, Vkorc1, Vtn, Wbp1l, Xpc, Zfp354a, Zfp36l1, Zfp644
